BRD-K92317137_-666_THP1_6.0_h_10.0_um
Homo sapiens, Harmonizome dataset LINCS L1000 CMAP Signatures of Differentially Expressed Genes for Small Molecules

Set type: small molecule perturbation
Association: gene-small molecule associations by differential expression of gene following small molecule perturbation
Measurement: gene expression by L1000 assay

Increased expression (209):
SNAI2 SDC4 C5AR1 GABARAPL1 S100P FAM13A LRP12 NQO2 HSPA2 IFI27 NUP58 SGK1 BNIP3L SLC1A1 TFPI BCL2A1 GPR137B DUSP5 BCL3 ZFP36 H2BC12L TREM1 PMAIP1 LDLR INSIG1
FOXO3 CORO1C EIF1 CXCL1 NRN1 MAP1LC3B JMJD1C RIOK3 HBB BPGM STC2 HBEGF OASL PPARG EFNB2 HK2 PGK1 FOSB NR4A2 CD14 CTH MORC4 HILPDA AVPI1 TNFAIP6
CXCL2 HCAR3 HMOX1 1060P11.3 KLF4 SQSTM1 IRF7 MIR22HG DDIT3 CXCL3 ADM MAFB SERINC1 DUSP6 PLIN2 PHLDA2 VEGFA IFI30 MT2A SOD2 MBOAT7 FYN DUSP4 DNAJB2 UBAP1
MT1H H1-2 PSAP PDGFA PHLDA1 TBX3 ALDOC PAPSS2 NINJ1 SCGB2A2 RGS2 LGALS8 MT1M KLF6 GDF15 SPARCL1 PPP1R15A ME1 TRIB1 MCL1 MAFF JUN RGCC H2AC6 NAMPT
DLX2 PFKFB3 SLC7A11 MT1X SPRY4 HSPA6 STC1 ITPRID2 IER3 BAG3 FOSL1 NFIL3 PTP4A1 SMOX BHLHE40 NR4A1 CXCL8 FTH1 NKX3-1 SMPDL3A ZNF292 PHIP DUSP1 CHMP1B TERF2IP
DDIT4 CCL4 LAMP2 SLC3A2 RHOB HSPA1A TRIB3 NEU1 TICAM1 IL6 COL6A2 GLUL KLHL24 MYO1B DNAJB1 CD163 SCGB2A1 ICAM1 TUBB2A WIPF2 SLC2A1 BTG1 PDE4B MT1HL1 G0S2
TGFBI HBP1 EGLN3 CITED2 MT1F PPM1A MXI1 ANPEP F2RL1 SLC6A8 H2BC4 MGAM NDRG1 SLC2A3 FOSL2 P4HA1 H2BC12 TUFT1 SCGB1D2 TMEM45A TNFAIP3 BNIP3 EMP1 GLRX ATF3
ERO1A PLAUR KDM3A TSC22D3 CDKN1A CCNG2 MKRN1 OSER1 ADIRF RAPGEF2 SEC24A ATP2B1 CLEC2B P4HA2 ALDH1A3 TSC22D1 WIPI1 WSB1 NRBF2 HSPA13 KRT17 CSRP1 TMEM158 DNAJA1 SLC12A2
CLIC4 AREG AZGP1 PELI1 AQP9 CYP1A1 YPEL5 IL1B KLF2

Decreased expression (101):
- ACTN1 (actinin alpha 1)
- ADGRG6 (adhesion G protein-coupled receptor G6)
- AIMP2 (aminoacyl tRNA synthetase complex interacting multifunctional protein 2)
- AKAP1 (A-kinase anchoring protein 1)
- ALG8 (ALG8 alpha-1,3-glucosyltransferase)
- BCL2 (BCL2 apoptosis regulator)
- C1QBP (complement C1q binding protein)
- C3 (complement C3)
- C7 (complement C7)
- CAD (carbamoyl-phosphate synthetase 2, aspartate transcarbamylase, and dihydroorotase)
- CCL19 (C-C motif chemokine ligand 19)
- CD24 (CD24 molecule)
- CEBPA (CCAAT enhancer binding protein alpha)
- CFB (complement factor B)
- CPM (carboxypeptidase M)
- CTPS1 (CTP synthase 1)
- CXCL13 (C-X-C motif chemokine ligand 13)
- DCTPP1 (dCTP pyrophosphatase 1)
- DENND2B (DENN domain containing 2B)
- DGLUCY (D-glutamate cyclase)
- DKC1 (dyskerin pseudouridine synthase 1)
- DNPH1 (2'-deoxynucleoside 5'-phosphate N-hydrolase 1)
- DPH2 (diphthamide biosynthesis 2)
- EBAG9 (estrogen receptor binding site associated antigen 9)
- EIF5A (eukaryotic translation initiation factor 5A)
- EXOSC4 (exosome component 4)
- F13A1 (coagulation factor XIII A chain)
- FAM216A (family with sequence similarity 216 member A)
- FBLN1 (fibulin 1)
- FCER1A (Fc epsilon receptor Ia)
- FGL1 (fibrinogen like 1)
- FPGS (folylpolyglutamate synthase)
- GATM (glycine amidinotransferase)
- GNL3 (G protein nucleolar 3)
- GOLGA8H (golgin A8 family member H)
- GPD1L (glycerol-3-phosphate dehydrogenase 1 like)
- GREM1 (gremlin 1, DAN family BMP antagonist)
- HPGD (15-hydroxyprostaglandin dehydrogenase)
- IFRD2 (interferon related developmental regulator 2)
- IKBKE (inhibitor of nuclear factor kappa B kinase subunit epsilon)
- KPNA2 (karyopherin subunit alpha 2)
- LAMP5 (lysosome associated membrane protein 5)
- LPL (lipoprotein lipase)
- LRIG1 (leucine rich repeats and immunoglobulin like domains 1)
- LY75 (lymphocyte antigen 75)
- MAN1C1 (mannosidase alpha class 1C member 1)
- MEIS1 (Meis homeobox 1)
- MGAT2 (alpha-1,6-mannosyl-glycoprotein 2-beta-N-acetylglucosaminyltransferase)
- MGST2 (microsomal glutathione S-transferase 2)
- MMP7 (matrix metallopeptidase 7)
- MRPL15 (mitochondrial ribosomal protein L15)
- MRPL3 (mitochondrial ribosomal protein L3)
- MS4A6A (membrane spanning 4-domains A6A)
- MYB (MYB proto-oncogene, transcription factor)
- MYC (MYC proto-oncogene, bHLH transcription factor)
- NARS2 (asparaginyl-tRNA synthetase 2, mitochondrial)
- NAV2 (neuron navigator 2)
- NME1 (NME/NM23 nucleoside diphosphate kinase 1)
- NOC3L (NOC3 like DNA replication regulator)
- NOP16 (NOP16 nucleolar protein)
- NOP56 (NOP56 ribonucleoprotein)
- NREP (neuronal regeneration related protein)
- PA2G4 (proliferation-associated 2G4)
- PARP1 (poly(ADP-ribose) polymerase 1)
- PCP4 (Purkinje cell protein 4)
- PCYOX1L (prenylcysteine oxidase 1 like)
- PEG3 (paternally expressed 3)
- PFAS (phosphoribosylformylglycinamidine synthase)
- PIK3CD (phosphatidylinositol-4,5-bisphosphate 3-kinase catalytic subunit delta)
- PLA2G15 (phospholipase A2 group XV)
- PLAC8 (placenta associated 8)
- POLE2 (DNA polymerase epsilon 2, accessory subunit)
- POLR1C (RNA polymerase I and III subunit C)
- POP5 (POP5 ribonuclease P/MRP subunit)
- PRKCD (protein kinase C delta)
- PSMB8 (proteasome 20S subunit beta 8)
- PYCARD (PYD and CARD domain containing)
- RFTN1 (raftlin, lipid raft linker 1)
- RNASE6 (ribonuclease A family member 6)
- RRS1 (regulator of ribosome synthesis 1)
- SCG5 (secretogranin V)
- SERPINE2 (serpin family E member 2)
- SGCE (sarcoglycan epsilon)
- SLC29A1 (solute carrier family 29 member 1 (Augustine blood group))
- SORL1 (sortilin related receptor 1)
- SRSF1 (serine and arginine rich splicing factor 1)
- ST6GAL1 (ST6 beta-galactoside alpha-2,6-sialyltransferase 1)
- STEAP3 (STEAP3 metalloreductase)
- SULF1 (sulfatase 1)
- TIMM9 (translocase of inner mitochondrial membrane 9)
- TMT1A (thiol methyltransferase 1A)
- TNS3 (tensin 3)
- TRIM14 (tripartite motif containing 14)
- TRIM22 (tripartite motif containing 22)
- TSEN2 (tRNA splicing endonuclease subunit 2)
- TSPYL5 (TSPY like 5)
- UCP2 (uncoupling protein 2)
- WDR12 (WD repeat domain 12)
- WDR3 (WD repeat domain 3)
- WDR74 (WD repeat domain 74)
- ZFP36L2 (ZFP36 like 2 zinc finger CCCH-type)
